Gene list: delsoline-7212
Species: Homo sapiens
Database: Harmonizome dataset CMAP Signatures of Differentially Expressed Genes for Small Molecules
Set type: small molecule perturbation
Association: gene-small molecule associations by differential expression of gene following small molecule perturbation
Measurement: gene expression by microarray

Increased expression (99):
RPS14 TRBC1 XDH ZZEF1 DRD2 GJA4 LMAN1 EFNA3 DAAM2 PLCB1 HSD17B14 JHY RPS6KA5 CLIP4 KERA TNFSF10 CD6 PPP1R14D NRP1 PRKDC LGALS8 LOC1720 INSR VN1R1 EDIL3
ATF3 ZCCHC24 OGA EMP1 CNOT4 SMARCD1 IGFBP5 PTPN2 BAIAP3 H4C4 BTN2A2 TCP11L1 FGF6 TRIM29 C19orf73 NFKBIB PDE12 ADGRE3 SND1-IT1 KCNQ3 RUNX1 GGT1 DNAJC28 PRTN3 LRRN3
CLMN GPR21 CTAG2 EGFL7 PRDM5 LOC100286895 RANBP3 GYPB OPTN RPAP1 ESM1 ZNF682 KHDRBS2 CCDC85B NRG1 PDLIM5 IFT27 CORT PTCRA KLF1 BAZ2A MEGF8 PCOTH TRIM3 PDAP1
PMEL INTS1 CEACAM5 EXOC7 WNT16 ARSD MAU2 REC8 PLIN2 PHLDB1 PRB1 DEFB4A CD70 DAGLA BTRC SLC7A1 SH3GL3 MAP1A FGL1 C4BPA ZNF500 SERPINB3 KIDINS220 KRT14

Decreased expression (99):
- ABCC4 (ATP binding cassette subfamily C member 4 (PEL blood group))
- AGO3 (argonaute RISC catalytic component 3)
- ALKBH4 (alkB homolog 4, lysine demethylase)
- ARHGAP45 (Rho GTPase activating protein 45)
- ARHGEF10L (Rho guanine nucleotide exchange factor 10 like)
- ASPHD1 (aspartate beta-hydroxylase domain containing 1)
- ATP8B2 (ATPase phospholipid transporting 8B2)
- BAHD1 (bromo adjacent homology domain containing 1)
- BAP1 (BRCA1 associated deubiquitinase 1)
- C10orf88 (chromosome 10 open reading frame 88)
- C9orf40 (chromosome 9 open reading frame 40)
- CARMIL1 (capping protein regulator and myosin 1 linker 1)
- CASP3 (caspase 3)
- CEP131 (centrosomal protein 131)
- CFD (complement factor D)
- CHST7 (carbohydrate sulfotransferase 7)
- CIDEC (cell death inducing DFFA like effector c)
- CLSPN (claspin)
- CRY1 (cryptochrome circadian regulator 1)
- CTSC (cathepsin C)
- DDX43 (DEAD-box helicase 43)
- DNAJC13 (DnaJ heat shock protein family (Hsp40) member C13)
- DNAL4 (dynein axonemal light chain 4)
- DUSP8 (dual specificity phosphatase 8)
- EMD (emerin)
- EVPL (envoplakin)
- HAUS6 (HAUS augmin like complex subunit 6)
- HLA-DRB1 (major histocompatibility complex, class II, DR beta 1)
- IL4R (interleukin 4 receptor)
- IRX4 (iroquois homeobox 4)
- KCNK15 (potassium two pore domain channel subfamily K member 15)
- KCNN4 (potassium calcium-activated channel subfamily N member 4)
- KIAA0753 (KIAA0753)
- KPTN (kaptin, actin binding protein)
- KREMEN2 (kringle containing transmembrane protein 2)
- L2HGDH (L-2-hydroxyglutarate dehydrogenase)
- LCP1 (lymphocyte cytosolic protein 1)
- LGR4 (leucine rich repeat containing G protein-coupled receptor 4)
- LINC00339 (long independently transcribed non-coding RNA 339)
- LMCD1 (LIM and cysteine rich domains 1)
- LOC257152
- LOC730101 (uncharacterized LOC730101)
- MAMLD1 (mastermind like domain containing 1)
- MAP3K11 (mitogen-activated protein kinase kinase kinase 11)
- MAP3K14 (mitogen-activated protein kinase kinase kinase 14)
- MAP4K3 (mitogen-activated protein kinase kinase kinase kinase 3)
- METTL2B (methyltransferase 2B, tRNA N3-cytidine)
- MINDY1 (MINDY lysine 48 deubiquitinase 1)
- MMP15 (matrix metallopeptidase 15)
- MOSPD3 (motile sperm domain containing 3)
- MTNAP1 (mitochondrial nucleoid associated protein 1)
- MYH9 (myosin heavy chain 9)
- MYL5 (myosin light chain 5)
- MYO9A (myosin IXA)
- NACA2 (nascent polypeptide associated complex subunit alpha 2)
- NLK (nemo like kinase)
- NUP42 (nucleoporin 42)
- OPA3 (outer mitochondrial membrane lipid metabolism regulator OPA3)
- PARD6A (par-6 family cell polarity regulator alpha)
- PCSK7 (proprotein convertase subtilisin/kexin type 7)
- PHGDH (phosphoglycerate dehydrogenase)
- PILRB (paired immunoglobin like type 2 receptor beta)
- PLEKHM2 (pleckstrin homology and RUN domain containing M2)
- QTRT1 (queuine tRNA-ribosyltransferase catalytic subunit 1)
- RFNG (RFNG O-fucosylpeptide 3-beta-N-acetylglucosaminyltransferase)
- ROBO1 (roundabout guidance receptor 1)
- RP2 (RP2 activator of ARL3 GTPase)
- RRP9 (ribosomal RNA processing 9, U3 small nucleolar RNA binding protein)
- RWDD3 (RWD domain containing 3)
- SEC61A2 (SEC61 translocon subunit alpha 2)
- SECISBP2 (SECIS binding protein 2)
- SKA1 (spindle and kinetochore associated complex subunit 1)
- SLC17A5 (solute carrier family 17 member 5)
- SLC26A6 (solute carrier family 26 member 6)
- SLC2A8 (solute carrier family 2 member 8)
- SLC35C1 (solute carrier family 35 member C1)
- SNORA21 (small nucleolar RNA, H/ACA box 21)
- SPRYD7 (SPRY domain containing 7)
- SPSB1 (splA/ryanodine receptor domain and SOCS box containing 1)
- STAG3L1 (STAG3 cohesin complex component like 1 (pseudogene))
- STK16 (serine/threonine kinase 16)
- SYNJ2BP (synaptojanin 2 binding protein)
- TAF5L (TATA-box binding protein associated factor 5 like)
- TCTA (T cell leukemia translocation altered)
- TEDC2 (tubulin epsilon and delta complex 2)
- TMEM183A (transmembrane protein 183A)
- TMOD3 (tropomodulin 3)
- TRAPPC14 (trafficking protein particle complex subunit 14)
- TRPC4AP (transient receptor potential cation channel subfamily C member 4 associated protein)
- UAP1L1 (UDP-N-acetylglucosamine pyrophosphorylase 1 like 1)
- ULBP2 (UL16 binding protein 2)
- WDR4 (WDR4 tRNA N7-guanosine methyltransferase non-catalytic subunit)
- WDR7 (WD repeat domain 7)
- XPNPEP3 (X-prolyl aminopeptidase 3)
- XYLT2 (xylosyltransferase 2)
- ZDHHC18 (zDHHC palmitoyltransferase 18)
- ZNF180 (zinc finger protein 180)
- ZNF675 (zinc finger protein 675)
- ZNF778 (zinc finger protein 778)
